Organism: Homo sapiens
Source: Enrichr library L1000 Kinase and GPCR Perturbations
Set type: genes differentially expressed after knockdown, knockout, mutation or overexpression of the named gene
Resource: https://clue.io/

Up-regulated or higher (300):
ABCB9, ABCC9, ABCF2, ADCY8, ADGB, ADGRE3, AFF3, ALDOAP2, AMELX, AMOT, ANKS1B, AP4E1, APOBEC3F, ARID4B, ARK2N, ASB4, ATP10A, ATP4B, ATP6AP2, ATP8B3, AVPR1A, B3GALT4, BAGE, BBS9, BLCAP,
BRWD1, BTG1, BTRC, C2CD2, CADM4, CAPN11, CBLB, CCDC30, CCDC92, CCR6, CDH9, CDK19, CDK5R1, CDY1, CFAP43, CHEK2, CHRNB4, CIB2, CLTC, CNDP2, CNOT4, CREBBP, CRELD2, CRYBA4, CT62,
DBT, DCAKD, DECR1, DELEC1, DMP1, DNAI2, DNAI4, DNM1L, DPYSL4, DSPP, DSTYK, DYRK1A, DYRK1B, EDRF1, EEF1G, ELF2, ELL, ENGASE, ENOX2, EPHX3, ERBB3, ERGIC3, EVX1, F2RL2, F2RL3,
FABP2, FKRP, FLJ11292, FMO6P, FXR2, FXYD7, GABARAPL3, GCM1, GIGYF2, GLP1R, GLP2R, GNPDA1, GNPTAB, GNRHR, GP6, GPATCH3, GPR135, GPR75, GUCA1B, GUCY1A2, H2AC15, H2BC13, H2BC15, H3C6, H4C8,
HEXA-AS1, HHAT, HIF1AN, HMOX1, HMX1, HNF1B, HOXA3, HSPA8, HTR5A, IDH3G, IDS, IFNA10, IGF1R, IGHA1, IGLV6-57, IKZF4, IL22, IQCK, ITGAL, ITGB3, ITGB5, KCNA4, KIF25-AS1, KLF17P1, KLRC4,
KRT19P2, LARGE1, LILRB5, LOC100130741, LOC100131298, LOC100131510, LOC100505960, LOC100507164, LOC145678, LOC57399, LOC644450, LY6G6E, LYPLA2, MAGEB3, MAGEB4, MAGEC2, MAGIX, MAMLD1, MAPK4, MED14, MGAT3, MINDY2, MKRN3, MMP24, MOK,
MPL, MROH9, MTF2, MTNAP1, MTOR, MYO5A, NAG18, NOX3, NPEPL1, NPHP1, NPHS1, NPR1, NR3C1, NRG2, NSUN7, ONECUT1, OR10H1, OR2H2, OTUD4, P2RX3, PACC1, PADI1, PCDHA2, PCDHB17P, PCDHGA11,
PCDHGB6, PCGF2, PCYT1B, PDC, PDE10A, PDE3A, PDE6C, PDIA2, PDX1, PDZD7, PIK3C3, PIN1P1, PLSCR3, PRDM9, PREX2, PRKD1, PRO2964, PRSS23, PTCRA, PTH, PTPN21, QARS, QPCTL, RAB40A, RAP1GAP,
RAPSN, RDH8, REM1, RFPL3S, RFX3, RGS9, RNLS, ROM1, RPL13, RPL13A, RPL19, RPL28, RPL37, RPL7A, RPLP1, RPS15, RPS19, RPS20, RPS29, RPS3, SAA3P, SCAMP1, SCN7A, SEMA3D, SERPINA3,
SHISAL1, SIRT4, SLC19A4P, SLC24A1, SLC25A30, SLC2A11, SLC30A4, SLC30A5, SLC6A2, SLIT1, SLITRK2, SMAD5-AS1, SMIM2, SOX4, SP4, SPACA1, SPATA6L, SPX, STK25, STMN3, SUV39H1, SYK, TAC3, TAS2R7, TBC1D17,
TBX1, TBX6, TCERG1, TCF25, TCL6, TDRD1, TEX14, TF, THTPA, TIGD6, TLL2, TLX1, TLX2, TMEM212, TMEM50A, TNFAIP1, TOP3A, TP53BP1, TRIM48, TRPC5, TSC22D2, TSC22D3, TTLL1, TTTY2, UBA52,
UBAP2L, ULBP1, URB1, VAV3, VIP, VPS41, WDTC1, WRNIP1, YPEL1, ZBTB33, ZBTB40, ZBTB7A, ZFY, ZIC4, ZKSCAN8, ZMIZ2, ZNF134, ZNF197, ZNF221, ZNF3, ZNF358, ZNF384, ZNF813, ZSCAN2, ZXDB

Down-regulated or lower (300):
ABCB8, ABCC6, ABHD6, ACOT8, ADAM22, ADAM30, ADM2, ADRB1, ADRB3, AGMAT, AGPAT2, AIMP1, ANKRD26, APC, APOF, AQP7, ARMCX4, ATXN7L1, AURKA, AURKC, AVPR2, BCAP29, BIRC5, BMP8A, BRCA1,
BRF1, BTG4, BUB1, C2CD2L, CABIN1, CAPN10, CATSPERG, CCDC87, CCHCR1, CCNA2, CCNB1, CCNH, CCZ1, CDADC1, CDC20, CDC25C, CDC45, CDC5L, CDCA3, CDCA8, CDKL2, CDKN2A-AS1, CEACAM3, CEBPB, CEP164,
CHRNB2, CLCN2, CLCNKB, CLN6, COQ3, CPAP, CRHR1, CRYBB3, CRYGA, CSNK1G1, CTNNA3, CYP4A11, DAO, DCAF1, DCC, DEF6, DENND2D, DISC1, DLD, DLGAP5, DNAJC16, DNM1, DNPEP, DSCC1, DSTNP2,
DTNB, DUS4L, EIF2AK2, EIF5A2, EMX1, FAM182B, FAM204A, FAM90A1, FDPS, FN3K, FNDC8, FOXD2, GABRA6, GABRG2, GADD45GIP1, GARNL3, GDAP1, GHRHR, GIPR, GJA9, GJB3, GMPS, GNG13, GNRH2, GOLGA2P5,
GON4L, GRM1, GRM2, GTF2F2, H2AC18, H3-4, HACD3, HAUS6, HMG20B, HOXB8, HROB, HSD17B11, IFNB1, IFRD2, IL22RA1, INPP1, INPP5B, IPO9, KCNAB3, KCNC1, KCNC4, KCNH1, KHK, KIF20B, KIF2C,
KLHL12, KLK15, KRT76, KRT85, KSR1, LAP3, LCAT, LGALS4, LIMK1, LLPH, LMAN1L, LOC100130331, LOC100507619, LOC730227, LPAL2, MAGOH2P, MAIP1, MCHR1, MEPE, METTL5, MIP, MLLT10, MMP27, MOS, MPC2,
MRPL22, MRPL41, MRPL44, MRPS14, MRPS18A, MRPS18C, MTHFR, MUTYH, MYO7A, NCAPG, NCAPH, NCAPH2, NCKIPSD, NDUFA9, NEUROD2, NEUROD4, NEUROG3, NGRN, NOL10, NPBWR2, NR2C2, NR6A1, NUP214, OCLM, OPRK1,
OR10C1, PAICS, PARP1, PAX3, PAX7, PBOV1, PCDHGA1, PCGF1, PCMT1, PDPR, PFKFB1, PIDD1, PIWIL2, PKLR, PLCH1, PLEKHA8P1, PLOD3, PML, POM121L2, PPP1R2C, PPP2R5A, PPY2P, PRDM13, PRDM16, PRIM1,
PRKN, PRPF31, PRPS1L1, PSG11, PSMA6, PTCH2, PTGER1, PTK2, PTTG3P, RAD51, RAD54L, RAI1, RANBP1, RBP3, RBPJL, RDH16, RFC1, RFC4, RIN3, RPL21, RPL30, RPL9, RPN1, RPS18, RPS24,
RPS3A, RRP7A, S100A4, S100A6, S1PR2, SCNN1G, SCUBE3, SEC14L3, SGCB, SH2D3A, SH3BP2, SIRT3, SLC11A1, SLC25A22, SLC28A2, SLC35A1, SLC67A2, SLC8A2, SMC4, SMG6, SMIM8, SMYD5, SNRNP27, SNTB2, SNTG2,
SPDEF, SPDL1, SSX7, ST3GAL4, SUMO1, SUV39H2, SUZ12, TAFAZZIN, TAP2, TBL1Y, TBR1, TCEA1, TCF20, TCP10L3, TEP1, TEX13B, THUMPD2, TIMELESS, TIMM9, TMEM177, TMSB10, TNFRSF25, TNNI3K, TOE1, TOP3B,
TRAF2, TRAP1, TRAPPC3, TREH, TRHR, TRIM15, TRMT9B, TROAP, TRPM3, TSSK1B, TTC22, TTI2, UMPS, USP39, VENTX, VWA7, WNT6, YME1L1, ZCCHC4, ZDHHC6, ZFR2, ZHX3, ZNF771, ZNF816, ZW10

Gene set: VRK2 knockdown 96h HT29
